Organism: Homo sapiens
Source: Enrichr library LINCS L1000 Chem Pert
Set type: genes differentially expressed after treatment with a drug or compound
Resource: https://clue.io/

Up-regulated or higher (26):
BFSP1, CDC14B, SLC25A16, HNRNPH3, SLC27A3, SMC1A, GAPDH, AP3S2, PTK2B, ENPP1, DUSP22, H2BC8, APRT, LRP3, BAZ2A, ASMT, CEP97, KLK8, DPT, ARHGAP28, CLDN7, APOE, AMDHD2, OXA1L, FAM149B1,
ATF1

Down-regulated or lower (12):
CAPRIN1, SLC5A6, PLP1, SPEN, ADRB2, EID1, SLC29A1, CPA2, WASF3, KNOP1, PLS3, PLSCR2

Set: CPC005 PC3 24H-cgs 15943-10.0
